Organism: Homo sapiens
Source: Enrichr library LINCS L1000 Chem Pert
Set type: genes differentially expressed after treatment with a drug or compound
Resource: https://clue.io/

Up-regulated or higher (11):
- ACTB (actin beta)
- ADAMTS7 (ADAM metallopeptidase with thrombospondin type 1 motif 7)
- ADH5 (alcohol dehydrogenase 5 (class III), chi polypeptide)
- C5 (complement C5)
- CALU (calumenin)
- CDC40 (cell division cycle 40)
- CDHR1 (cadherin related family member 1)
- CEP97 (centrosomal protein 97)
- ERLIN1 (ER lipid raft associated 1)
- HNRNPH2 (heterogeneous nuclear ribonucleoprotein H2)
- MNAT1 (MNAT1 component of CDK activating kinase)

Down-regulated or lower (5):
- ATP8B2 (ATPase phospholipid transporting 8B2)
- HTR3A (5-hydroxytryptamine receptor 3A)
- PTPRB (protein tyrosine phosphatase receptor type B)
- GGCX (gamma-glutamyl carboxylase)
- COPZ1 (coat protein complex I subunit zeta 1)

Gene list: CPC013 HT29 6H-BRD-K03122949-10.0
